Clotrimazole_NCI-H596
Homo sapiens, Harmonizome dataset Tahoe Therapeutics Tahoe 100M Perturbation Atlas

Clotrimazole perturbation in NCI-H596 cell line (Tahoe Therapeutics)

Set type: drug perturbation
Association: gene-drug perturbation associations by differential expression of gene following drug perturbation
Measurement: gene expression by RNA-seq

Increased expression (100):
AKAP12, THSD4, IMMP2L, SERPINE1, SMAD3, RERE, PDE4D, NALF1, DCBLD2, FNDC3B, GBE1, TPT1, STC1, VCL, PRKCA, ZNF638, VIM, TBC1D8, RBM39, MYOF, KIF16B, NACA, NAP1L1, RFX3, PDE10A,
VPS13B, PSD3, HMGA2, CD55, ASPH, RPS6KA3, MED13L, FAM107B, DST, SLC2A3, OSBPL8, NRIP1, RUNX1, MAP4K4, DOCK5, B2M, SMURF1, RPS19, SPATS2L, HNRNPC, SHTN1, ELL2, GLG1, USP9X, GPC6,
BAIAP2L1, MSN, RIGI, EEF2, ZNF207, EHBP1, IL1RAPL1, PAWR, SOS1, ARHGAP26, KCNMA1, NAV2, GAPDH, KDM5B, AFDN, MCL1, CUX1, RPS6KA5, ATXN1, NF1, MAPK8, KANSL1, LUC7L3, TNKS, SLC6A6,
NPAS2, AKAP9, JMJD1C, MACF1, RBMS3, ITGA2, SAMD4A, ZMYND8, PTPN12, TPM1, SETD2, PLOD2, CHD1, DHRS3, NIPBL, MYO1E, RNF213, CRY1, PCBP2, NPTN, HSP90AB1, DENND5B, CSNK1A1, GOLGB1, SLC2A13

Decreased expression (100):
HSP90B1, IGFBP3, GPRC5A, CANX, NKD1, ADNP, DSTN, CD2AP, MATR3, RPL7, FAM20C, BTBD9, IQGAP1, TBL1XR1, ZMYM2, CDK13, CDCP1, FTL, GMDS, NEBL, KMT2C, POTEF, VOPP1, VMP1, SMG6,
ANKHD1, YBX1, ARRDC3, POLR2A, RBFOX2, FAT1, TPR, AFF4, PFN1, GARS1, HSPD1, CARD16, PHLDA1, TSC22D2, YWHAZ, TENM3, OSBPL3, CASK, MYO6, RHOA, LRBA, HSPA5, COG5, UBR5, YBX3,
RPL12, PDIA3, REV3L, RBMX, RALY, ENO1, RPL32, PTP4A2, HLA-A, RPL19, WDR70, EIF4A1, KRT18, FTH1, COPB1, ASH1L, RORA, FBXW7, COL5A2, SLC5A3, RPLP0, MAP4K5, PTBP3, IPO7, HELZ,
ZFAND3, PIAS1, CNKSR3, PDE8A, ATP2B1, NEDD4L, TLK1, MAP4, FOXO3, MORC3, MYO1D, RNF149, FAM13A, YEATS2, RAB7A, RICTOR, IER3, LSAMP, LOC112694756, SMARCC1, OS9, PTPRG, QKI, EGFR, COL1A2
